MCF7 GANDOTINIB 10UM 24H
Homo sapiens, Enrichr library Sciplex Drug Perturbation Signatures 2025

Set type: genes differentially expressed after treatment with a drug or compound
Resource: https://jaspar.elixir.no/

Up-regulated or higher (499):
AAK1, ABHD18, ABHD3, ACAP2, ACTN4, ADCY1, ADCY5, ADNP, AFF1, AFF4, AKAP13, ALCAM, AMBRA1, ANKRD11, ANKRD17, ANO10, AP1M2, AP3B1, AP3D1, APOD, APPBP2, AQP3, AQR, ARF1, ARFGEF2,
ARHGAP10, ARID2, ARIH1, ARL6IP1, ARPP19, ASTN2, ATF7IP, ATL2, ATP1B1, ATP2A3, ATP2B4, ATP5MC2, ATP5MF, ATP6AP1, ATP6V0B, ATP6V0D1, ATP9A, ATRNL1, AURKA, AVL9, BAZ2B, BCAS3, BIRC6, BRD4, BSG,
BTBD7, CA2, CALM1, CANX, CAPNS1, CASK, CCDC170, CCNB1, CCNI, CCNK, CDC27, CDK12, CDK13, CDT1, CDYL, CEMIP2, CENPB, CENPE, CENPF, CFAP161, CHD4, CHLSN, CKAP5, CLDN3, CLDN4,
CLDN7, CLIP1, CLTC, CMBL, CMYA5, CNNM2, COP1, COX6C, COX8A, CREBBP, CSDE1, CSNK1A1, CSNK1G3, CSRP1, CST3, CSTPP1, CTBP2, CTNND2, CTSD, CUEDC1, CUX1, CYB561, CYRIB, DCAF5, DCAF7,
DCLK1, DDB2, DDX42, DHCR7, DHDDS, DIAPH2, DIP2B, DLG5, DLGAP4, DNAJB6, DNAJC1, DNAJC5, DNAJC7, DNM2, DNPEP, DSPP, DSTN, EEF1A2, EEF1D, EEIG2, EHBP1, EHMT1, EIF3A, EIF3H, EIF4B,
ELF2, ELOF1, ELOVL2, EPHA6, ERC1, ESRP1, ESYT2, ETF1, EVL, EZR, FAF2, FAM110A, FAM133B, FAM13B, FAM174B, FAM193A, FBH1, FHIP1A, FLOT1, FOXA1, FRMD5, FRS2, FUT8, FZR1, G2E3,
GAPDH, GAS2L3, GK5, GLG1, GNB1, GNPNAT1, GOLGA4, GPBP1, GPHN, GRB2, GREB1, GREB1L, GRINA, GSK3B, GSN, GSPT1, GSTK1, GULP1, HIF1A, HIP1, HIPK3, HLA-E, HM13, HMGCS1, HNRNPA1,
HS6ST3, HSF1, HSP90AB1, HSP90B1, HSPA4, HSPA9, IER3, IGFBP4, IL6ST, INSIG1, IRX5, ITGA2, ITPKC, JMJD1C, KANSL1, KAT6A, KAT6B, KDELR1, KIAA1217, KIF14, KIF1B, KIF4A, KMT2C, KPNA2, LAMP1,
LAMTOR1, LARGE1, LARP1, LARP4, LCORL, LDLR, LLGL2, LMBR1, LMNA, LMX1B, LNX2, LOC102724023, LOC112694756, LONRF2, LRBA, LRPPRC, LRRC58, LRRC8A, LRRFIP1, LTBP1, LYPD6B, MACC1, MACROD2, MAN2A1, MANBA,
MAP4, MAP4K3, MAPK14, MARCHF6, MARK4, MAST4, MBD5, MBOAT7, MDM2, MED13, MED13L, MEPCE, MIDEAS, MIPEP, MLXIP, MRRF, MTCL2, MTDH, MTSS1, MYOF, NAALADL2, NAV1, NCAM2, NCEH1, NCOA3,
NCOA6, NCOR1, NCOR2, NEK1, NHERF1, NOS1AP, NPC2, NPEPPS, NR4A3, NRAS, NSMCE2, NT5C3A, NUCKS1, NUFIP2, NUSAP1, OAZ1, OSBPL10, OSGIN2, P2RX4, P4HB, PABPC1, PAFAH1B1, PALLD, PANK3, PCNX4,
PCYOX1, PDCD4, PDIA3, PER2, PHC3, PHGDH, PHPT1, PICALM, PIGL, PIGU, PKIB, PKM, PLCB1, PLCXD3, PLEC, PLEKHA5, PLK1, PPIB, PPM1B, PPM1H, PPP1R13B, PPP2R5C, PPP2R5E, PRC1, PRKCA,
PRKCSH, PRR11, PRRC2C, PRSS23, PRSS8, PSPC1, PTK2, PTMA, PTMS, PTPRA, PTPRF, PTPRN2, PTTG1IP, QPCTL, QPRT, RAB10, RAB11FIP1, RAB22A, RAB3D, RABEP1, RABGAP1, RACK1, RAD21, RAD23B, RANBP9,
RBM12B, RBM47, RBM6, REEP3, RET, RGS6, RHPN2, RNASE3, RNF216, RNF43, RPL10A, RPL11, RPL12, RPL13A, RPL14, RPL15, RPL18, RPL23A, RPL28, RPL3, RPL30, RPL35A, RPL36, RPL37, RPL39,
RPL8, RPLP0, RPLP1, RPN2, RPS10, RPS11, RPS12, RPS15, RPS18, RPS21, RPS28, RPS3, RPS5, RPS9, RPSA, RRBP1, RREB1, RSL1D1, RTN4RL1, RXRA, S100A14, SAP30BP, SAPCD2, SCAMP2, SCD,
SCLT1, SDC4, SEC24D, SEC61A1, SEMA5A, SENP5, SERINC5, SET, SETD5, SGMS1, SGPP1, SHTN1, SIAH2, SIK3, SLC19A2, SLC2A13, SLC39A9, SLC3A2, SLC7A2, SLCO3A1, SLK, SLTM, SMG1, SMIM44, SND1,
SNX2, SNX6, SOS1, SPAG9, SPDEF, SPOPL, SPPL2A, SQSTM1, SRGAP1, SRPK2, SSR2, SSR4, STARD10, STAU1, STRBP, STRN3, SULF2, SULT2B1, SYNJ2BP, SYNPO2, SYT1, SZRD1, TAF1, TAF2, TAF7,
TAOK1, TBC1D5, TBC1D8, TBC1D9, TCFL5, TESK2, TFF1, THOC2, THSD4, TIAM2, TJP1, TLK1, TM9SF3, TMBIM6, TMED10, TMEM120B, TMEM131, TMEM87A, TMOD3, TMTC2, TNFRSF10B, TNPO3, TNRC18, TOB1, TOP1,
TOP2A, TPBG, TPM4, TPX2, TRIM26, TRIM33, TSC22D1, TTC6, TUBA1B, TUBA1C, TUBB, TUBB4B, TXNDC11, UBE2B, UBE2G2, UBE2H, UBE2I, UBE2K, UBE2R2, UBE3C, UBN1, UBR3, UBTF, USP32, USP34,
UST, VAV3, WASF2, WDFY3, WDR20, WDR33, WWP1, XBP1, XIAP, YWHAZ, ZBTB43, ZBTB7A, ZC3H7A, ZDHHC20, ZFAND3, ZKSCAN1, ZMYND8, ZNF217, ZNF292, ZNF609, ZNF703, ZNRF3, ZSWIM5, ZSWIM6

Down-regulated or lower (498):
ABCA12, ABCC3, ABHD2, ABL1, ABLIM1, ABR, ACOT7, ADAM10, ADAMTS19, ADAR, ADARB1, ADGRG6, ADGRV1, ADIPOR2, AGO2, AGR2, AGTPBP1, AHNAK, AKAP1, AKAP9, ALG13, ANAPC5, ANK3, ANKLE2, AOPEP,
APBB2, APRT, ARB2A, AREG, ARHGAP26, ARHGAP35, ARID1A, ARID1B, ARID4B, ARL15, ARSD, ARSG, ARTN, ASF1B, ATAD2, ATIC, ATP1A4, ATP5MC1, ATXN1, ATXN7L1, AUTS2, BAG3, BATF, BAZ1A, BBS4,
BBX, BCAS1, BCAS2, BCL2, BCLAF1, BICRAL, BID, BMP7, BMPR2, BRCA1, BRCA2, BRD3, BRIP1, BRWD1, CABLES1, CACNA1C, CACNG4, CADM1, CALCR, CALM2, CAMK1D, CBX5, CCND1, CCSER1, CD24,
CD63, CDK6, CDV3, CELSR1, CEP128, CERCAM, CERT1, CFAP44, CHSY1, CLASP1, CLSTN2, CMIP, CNKSR3, CNOT1, COL4A5, COL5A1, CPA6, CRIM1, CSTF3, CUL3, CUTA, CXXC5, DAAM1, DARS1, DCAKD,
DCBLD2, DCDC2, DDX6, DENND6A, DFFA, DGKH, DHX40, DIAPH1, DNAJC2, DNASE1L1, DNMBP, DOCK1, DOCK4, DOCK9, DOK7, DPP8, DSCAM, DST, DTNA, DTNB, DYM, ECPAS, EIF2AK1, EIF2AK2, EIF4G1,
ELP2, EMCN, EMP2, ENO1, ENTPD5, EP400, EPS15L1, ERBB3, ERBB4, ERI3, ERRFI1, ESR1, EXOC4, EXT1, EYA2, FANCC, FBXL20, FCHSD2, FGF12, FHIP2A, FLNA, FOXO1, FOXRED2, FREM2, FTSJ3,
FXYD3, GABPB2, GALNT2, GALNT6, GAPVD1, GAREM1, GARRE1, GCC2, GFRA1, GINS1, GNA12, GNA14, GNAS, GPC6, GPRC5A, GRHL2, GSE1, GTF2IRD1, GTF3C2, H1-10, H2AC6, H2AJ, H3-3B, HACD2, HACD3,
HECTD1, HELLS, HIPK1, HIVEP3, HLCS, HMCN1, HNRNPAB, HSPA8, HSPB1, IFI27, IFI6, IFITM3, IGF1R, IGFBP5, IGSF3, IMMP2L, INHBA, INPP4B, IQGAP1, ISG15, ITGB6, JAK1, JARID2, KAZN, KBTBD2,
KDM2B, KDM3B, KDM4C, KDM6A, KIAA1671, KIF21A, KLHDC3, KMT2A, KRT18, KRT19, KRT8, KRT80, KTN1, KYNU, LAPTM4A, LCOR, LDLRAD3, LDLRAD4, LGALS3BP, LNPEP, LPCAT1, LRCH1, LRIF1, LRP1B, LRP8,
LURAP1L, MACF1, MACO1, MAGI3, MALRD1, MAML3, MAN2C1, MAP3K1, MAP3K2, MAP3K20, MAPKAP1, MASTL, MBNL3, MBTD1, MBTPS1, MCCC2, MED12L, MGAT4A, MIS18BP1, MLLT3, MNAT1, MPP2, MRPS27, MRTFA, MTG2,
MTHFD1L, MTR, MUC16, MYB, MYCBP2, MYL6, MYO15B, MYO16, MYO1B, MYO5A, NAA35, NALF1, NAP1L4, NBEAL1, NCAPG2, NDUFAB1, NEBL, NECAB1, NEDD4L, NEK7, NEO1, NFATC2, NFATC2IP, NHP2, NHS,
NHSL1, NOP58, NPAS3, NPNT, NPTN, NRBP1, NRCAM, NRG3, NRIP1, NRP1, NT5C2, NTN1, NXNL2, OAS3, OGDH, ORMDL2, OSBPL9, PACS1, PARD3, PARD3B, PARD6B, PARP1, PARP14, PATJ, PAWR,
PBRM1, PBX1, PBX3, PCDH7, PCED1B, PCSK6, PDS5A, PDSS2, PDXK, PERP, PFKP, PIEZO1, PIGM, PIK3CB, PKP4, PLK2, PLXDC2, PMEPA1, POGZ, POLG2, POLR2A, POTEF, PPDPF, PPM1G, PREX1,
PRICKLE2, PRKCE, PRKDC, PRLR, PRPF3, PSMC5, PSMD12, PSMD7, PSME1, PTBP1, PTPRE, PTPRG, PTPRK, PUM1, PUS7, PXDN, QKI, R3HDM2, RAB31, RAD51B, RALGAPB, RANBP17, RASAL2, RASGRP1, RB1CC1,
RBL1, RBL2, RBM25, RC3H2, RDX, RHOBTB3, RMND1, RMND5B, RNASE12, RNF213, RNF24, ROCK2, RPL35, RPRD1A, RPS6, RPS6KA5, RSRP1, RUNX1, S100A10, SACK1B, SAMD4A, SASH1, SCUBE2, SEMA3B, SEMA3C,
SEMA3E, SERPINA2, SERPINA3, SETDB1, SFPQ, SFXN2, SGCG, SH3D19, SHANK2, SHISA9, SIDT1, SIL1, SIN3A, SIPA1L1, SIPA1L3, SKA2, SLC1A5, SLC24A3, SLC38A1, SLC39A11, SLC39A6, SLC4A7, SLC6A14, SLC9A7, SMAD3,
SMARCC1, SMIM14, SMURF2, SMYD3, SNRPA, SNX29, SON, SOS2, SPG11, SPICE1, SPIDR, SRPK1, SRSF3, SSH2, STARD7, STAT1, STAT5B, STC2, STK10, STRN, STYXL1, SUPT16H, SYNE2, SYT12, TAC4,
TACC1, TANC2, TANK, TASOR, TAX1BP1, TBL1XR1, TECPR2, TENM3, TERF2IP, TET2, TGFB2, THBS1, THEM4, THOC7, THRB, TIAM1, TM7SF2, TM9SF4, TMCC1, TMED8, TMEM150C, TMEM164, TMEM178B, TMEM64, TMPO,
TMSB10, TMX1, TNRC6B, TNS3, TOP6BL, TOPBP1, TP53, TPD52, TPI1, TPR, TRAPPC9, TRPS1, TRUB2, TTC27, TTC28, TUBD1, TYW1, UBAP2L, UBB, UBE2E2, UBE4B, UBL3, UBL4A, ULK1, UNK,
USP20, VIRMA, VKORC1L1, VMP1, VPS72, VSIG10, WDHD1, WDR45, WWC3, WWOX, XPO1, YAP1, YPEL1, ZC3H14, ZC3HAV1, ZCCHC7, ZDHHC12, ZFP36L2, ZMYM2, ZNF627, ZNF804B, ZNRF1, ZZZ3
